Organism: Homo sapiens
Source: Enrichr library LINCS L1000 Chem Pert
Set type: genes differentially expressed after treatment with a drug or compound
Resource: https://clue.io/

Up-regulated or higher (33):
ANXA11, APEH, APOC4, ASGR2, AURKA, BCKDK, BCL10, BRCA2, CADM4, CASKIN2, CEP104, CLCNKB, DTNB, EI24, FN1, H2BC4, HAUS6, HSPH1, IGHM, ITGA2B, ITGB4, KCNS3, KRT4, LOX, LRIT1,
MAP1LC3B, ODR4, P4HA2, PMP22, PSMA7, RAD50, SERPINA6, UTP25

Down-regulated or lower (27):
- ABCB6 (ATP binding cassette subfamily B member 6 (LAN blood group))
- ACSBG1 (acyl-CoA synthetase bubblegum family member 1)
- ADI1 (acireductone dioxygenase 1)
- AHCYL2 (adenosylhomocysteinase like 2)
- AIF1 (allograft inflammatory factor 1)
- AKAP13 (A-kinase anchoring protein 13)
- AKR1B1 (aldo-keto reductase family 1 member B)
- AKT1 (AKT serine/threonine kinase 1)
- AMDHD2 (amidohydrolase domain containing 2)
- ARHGAP25 (Rho GTPase activating protein 25)
- ASAP3 (ArfGAP with SH3 domain, ankyrin repeat and PH domain 3)
- BBS4 (Bardet-Biedl syndrome 4)
- CAPN10 (calpain 10)
- CDKN2D (cyclin dependent kinase inhibitor 2D)
- CEP85 (centrosomal protein 85)
- CTRB2 (chymotrypsinogen B2)
- CYLD (CYLD lysine 63 deubiquitinase)
- DHRS2 (dehydrogenase/reductase 2)
- DHX29 (DExH-box helicase 29)
- DR1 (down-regulator of transcription 1)
- FDFT1 (farnesyl-diphosphate farnesyltransferase 1)
- G3BP1 (G3BP stress granule assembly factor 1)
- GTF3A (general transcription factor IIIA)
- HLA-DMA (major histocompatibility complex, class II, DM alpha)
- IL16 (interleukin 16)
- POP4 (POP4 ribonuclease P/MRP subunit)
- VAPB (VAMP associated protein B and C)

Gene set: CPC019 A375 6H-BRD-K78930611-10.0
